Organism: Homo sapiens
Source: Enrichr library RNAseq Automatic GEO Signatures Human
Set type: genes differentially expressed between conditions of a GEO RNA-seq study

Up-regulated or higher (250):
FAABTP, UBE2SP1, AURKA, BORA, HIGD1AP1, KBTBD2, BRINP3, PCDHGA9, KIF14, STARD13, FOXM1, CDC20P1, PCDHGB1, HMMR, KIF15, TIPE1, CENPA, ZNF850, PRR11, ALPK1, LA16C-306E5.2, KPNA2, RANGAP1, CKAP5, ATF7IP,
KIFC1, TTK, KIF22, METTL4, RP11-1212A22.1, TRAIP, HYLS1, HP1BP3, CCNB2, DEPDC1B, RACGAP1, SPDL1, H2BC11, IQGAP3, CTD-2287O16.1, PLCH1, DZIP3, CCSAP, FAM117A, NSUN7, RGS12, CDCA8, TUBA1C, ESPL1, PARPBP,
SMTN, STIMATE-MUSTN1, MSH5-SAPCD1, ODF2, SPAG5, BRD8, CCDC18, CEP70, VANGL1, NUSAP1, TMT1A, MXD3, CDC27, NDE1, PHF19, SFPQ, GPSM2, CDC25C, HMGN2P15, CEP128, NEURL1B, ZSCAN12P1, ASPM, ARHGAP11B, SRGAP2B,
RUMY4, CEP55, ESRP1, PPP2R5D, RGS3, KIF18A, DEPDC1, C18orf54, KIF20B, DCAF7, MTFR2, NEK2P4, EXPH5, SLC45A3, DACH1, UBALD2, CENPI, SGO1, HSPA1A, CCNF, OR2A20P, SYNE1, CCNB1, EGF, G2E3,
UBE2SP2, C14orf132, SHCBP1, PSRC1, TACC3, CEP192, DNAAF3, SRGAP2, SLC6A9, PLK1, HERC3, CENPE, LMNB1, RNF26, DLGAP5, H3C8, DBF4B, ANLN, RUMY2, POU2F1, MYEF2, MKI67, SCLT1, LSM12P1, NEK2,
GTSE1, IL20RA, CABYR, CDK19, CDKN3, WDR62, RAD21, RALGPS2, TCAF1P1, ATL2, PRDM15, ZMYM1, PIF1, KNSTRN, HJURP, TBC1D31, CDCA2, ARHGEF39, ARHGAP11A, TPX2, BUB1B, CARD8, CYP4F29P, FZR1, ECT2,
DARS2, KIF18B, REEP4, NDC80, STK17B, BIRC5, CDC20, CKAP2L, PTTG1, BUB1, NUF2, UBE2S, CKAP2, FERMT3, CCNA1, CTB-134H23.2, UBTF, AURKAP1, NCAPG, CEP44, GAS2L1, KNL1, TESK2, ANP32E, ERCC6L,
EFS, GOT1, CDC25B, CCDC150P1, DBF4, GDF1, PVRIG, ELOVL7, KIF2C, CIP2A, H2AX, SS18, LOC102724560, TRIM59, ALPP, RP11-496I2.5, MYLK2, CCDC77, TOP2A, PPP4R1L, ARHGAP19, UBE2C, INCENP, CDK1, MPHOSPH9,
CKS2, RHOU, NPIPA2, CENPF, DNMT3B, GAS2L3, ARL6IP1, EPS8, NBPF6, NUP98, CCNA2, CIT, KIF11, DESI2, RNFT2, SACK1D, TRIM69, SGO2, PIMREG, CDCA3, MIS18BP1, PRC1, JADE2, RUMY1, NCAPD2,
CCDC85C, GRHL1, MZT1, PADI2, RP11-145E5.5, H3C6, TROAP, STIL, AURKB, MIIP, KIF20A, CDC42EP2, KIF4A, MSH5, EDARADD, CDKN2C, NCAPH, LBR, KIF23, SUN2, KIAA0586, RP11-458D21.5, CNTRL, RP11-296E7.1, ZNF165

Down-regulated or lower (250):
CTD-2301A4.1, H2BC8, RRAGD, TSPAN5, ADORA1, GPR87, TM4SF1, ETV7, VLDLR, KATNAL1, CERS1, FAM110D, FAXC, ACTA2, C1orf35, KRT15, FAM184A, MSANTD3-TMEFF1, FAS, RRM2, FBXL20, BBC3, DDIT4, CNR2, PCSK5,
RAB30, ZNF34, MNS1, FOXI1, ATP5F1EP2, TICAM2, BTC, CD83, LHX2, SLC16A6, INHBA, KLF9, PCNA, CTD-2192J16.22, TCF19, CCR1, BMF, CDKN2B, CYP24A1, TMEM38A, ST3GAL5, MTURN, EDN1, ANKRD36B, AC017081.3,
CFAP221, CEACAM6, GLRB, RWDD2A, RIBC2, CARMIL2, GADD45A, PIK3IP1, GLIPR1, MARCHF9, GK, RPL17-C18orf32, JPH1, RASD1, PDLIM3, ZNF324, UNG, IKBIP, GDF15, PROCR, DUSP6, PHACTR3, MAP1B, SYTL4, PITX2,
TRAM1L1, SKP2, TUBA1A, FILIP1L, CCDC142, FBXO4, MEFV, TRPM6, ARRDC3, RILP, FAM111A, AREG, AC012314.5, TCIM, GNPDA2, ZNF433, PDGFRL, NMRK1, AC012314.1, EID2B, PCBP4, ONECUT2, SDCCAG8, KRT17, TCAF2,
SH3GL1P1, OR2A9P, GFPT2, SLBP, RBP7, REEP1, MAF, SPDYE16, MAFF, TMOD1, EREG, AC012314.4, FBXO24, MAGEE1, GPC4, GADD45B, AC012314.3, KDSR, FGFBP3, FSTL3, PDE9A, STX11, OTUD7A, EXO1, KRT13,
AC017081.1, AC012314.2, SYCE2, OGG1, JUNB, CAMK2N2, CCDC144A, PCDHA7, TNFRSF12A, PDP1, L3MBTL3, ULBP2, RP11-613M5.2, IL17RB, SERBP1P5, HSPB8, NBL1, DTL, NAP1L5, MIMS2, PNRC1, SLC1A4, YPEL2, WDR76, H4C8,
GCAT, GADD45G, CTD-2576F9.1, NUDT11, RAB3A, MXI1, VMP1, CD82, FAM221A, CCNE1, VSIG1, H4C12, NECAB1, HOXA5, ID4, MSRB3, ID3, ITGB1P1, UBR7, TMOD2, GNRHR2, SEC14L2, EDN2, IGHVII-30-43, ID1,
KRT86, MAGEH1, FRAT1, MYCN, KIAA0040, LIF, RAB4B-EGLN2, FLT4, GS1-184P14.2, CSRP2, LRRC45, SPINK1, KHK, PPP1R3D, MAGED4B, HCK, PHLDA1, THAP2, HELLS, SLC4A5, CLSPN, CDKN1A, IVL, KRT16, BTG3,
SPSB4, FOXD1, NAV3, VGLL1, AL354828.2, C9orf72, RFTN1, EDA2R, RMI1, TTPA, NUPR1, KRT23, EOMES, TMEM40, NAT14, BEX4, ZMAT3, LMBRD2, ZNF367, PDE6A, C10orf143, MATCAP2, FAM111B, ROM1, PRAF2,
ERP27, KCTD12, DNAH7, ZNF711, ELOVL4, SGTB, DUSP15, PPM1N, CSPG5, TMEM213, PCDHA5, PUS3, ZBTB14, RNF215, KRT83, TTC9, RP11-302B13.5, TP53INP1, CCNE2, IGFBP3, CPOX, SDC2, DAMA-236L13.20, GSN, AC012314.6

Gene list: Straightforward Extraction High-Quality Glyoxal-Fixed GSE158177 5
Study: GSE158177
